CPC014 PC3 24H-mls-0091943.0001-10.0
Homo sapiens, Enrichr library LINCS L1000 Chem Pert

Set type: genes differentially expressed after treatment with a drug or compound
Resource: https://clue.io/

Up-regulated or higher (28):
ID4, SRCAP, ALDH9A1, HSPG2, DDR2, GRM4, AKAP13, FGA, CAPN10, CLEC1B, ALDOA, BHLHE40, GRK6, TCTA, IFNGR1, TRPM3, PPP1CA, ATP2C1, ALG12, KDM4A, TCP11L1, ATP2B1, VEGFA, GJD2, SPIDR,
IDUA, TM9SF1, ADSL

Down-regulated or lower (25):
- PTPRK (protein tyrosine phosphatase receptor type K)
- GRN (granulin precursor)
- CREB3L1 (cAMP responsive element binding protein 3 like 1)
- CAT (catalase)
- BBS4 (Bardet-Biedl syndrome 4)
- AP1M2 (adaptor related protein complex 1 subunit mu 2)
- BTC (betacellulin)
- DICER1 (dicer 1, ribonuclease III)
- CCHCR1 (coiled-coil alpha-helical rod protein 1)
- C2CD2 (C2 calcium dependent domain containing 2)
- GFRA2 (GDNF family receptor alpha 2)
- TIMM9 (translocase of inner mitochondrial membrane 9)
- ADRB3 (adrenoceptor beta 3)
- DAG1 (dystroglycan 1)
- PHGDH (phosphoglycerate dehydrogenase)
- ARL4C (ARF like GTPase 4C)
- NOP14-AS1 (NOP14 antisense RNA 1)
- ABL1 (ABL proto-oncogene 1, non-receptor tyrosine kinase)
- TRIB1 (tribbles pseudokinase 1)
- ATG9A (autophagy related 9A)
- COL11A2 (collagen type XI alpha 2 chain)
- ADAMTSL3 (ADAMTS like 3)
- CIB2 (calcium and integrin binding family member 2)
- ATP13A3 (ATPase 13A3)
- HNRNPH2 (heterogeneous nuclear ribonucleoprotein H2)
